Gene set: NVP-BHG712_CFPAC-1
Species: Homo sapiens
Database: Harmonizome dataset Tahoe Therapeutics Tahoe 100M Perturbation Atlas
Description: NVP-BHG712 perturbation in CFPAC-1 cell line (Tahoe Therapeutics)
Set type: drug perturbation
Association: gene-drug perturbation associations by differential expression of gene following drug perturbation
Measurement: gene expression by RNA-seq

Increased expression (100):
IGFBP3 LAMB3 B2M HLA-A ERO1A APLP2 HSP90AB1 EZR FTH1 LOC112694756 SERPINA1 MCL1 PLEC VIM IFI27 OPTN PDIA3 MYH9 NDRG1 KRT19 AKAP12 SPTBN1 HLA-B TPM4 EIF1
PABPC1 POTEF PPP1R15A HLA-C S100A6 LDHA EEF2 KTN1 LRRFIP1 ANKRD11 ENO1 TPM3 SRRM2 TNIP1 PLAU TGM2 VEGFA BNIP3 HMGA1 PCBP2 SF3B1 TINAGL1 ANXA2 RPS3 PKM
TAPBP PITPNC1 ITGB1 P4HB FOSL1 AKAP9 BCL2L1 HLA-E RTN4 EGR1 RPL3 RPS12 LCN2 CD74 CTNNA1 RPL37A CAPN2 APOL1 HUWE1 TNFAIP2 PPARD DTNA MAP4K4 HNRNPA1 ARRDC3
SERPINB1 HDGF TMBIM6 RACK1 MUC5AC HSP90AA1 LAMC1 RPL37 GOLGB1 NFKBIA BIRC3 PPDPF MT1E STC2 C3 ATP2B4 EIF4H GFPT1 UBC RABGEF1 PRRC2C NRIP1 ZFP36L1 RPS8 IGF2BP2

Decreased expression (100):
MT1X, MT2A, GAPDH, TMSB10, FNDC3B, SLC5A3, ASPH, NAMPT, PTMA, HIF1A, HSPA5, INPP4B, MAML2, PARP14, MYOF, EHBP1, NRG3, ALCAM, MMP7, HSP90B1, KDM3A, TANC2, NCKAP5, ARHGAP32, PCDH7,
CD55, ARHGAP26, NABP1, NT5C2, DST, FTL, DPYD, CD2AP, SYNRG, LMO7, H1-0, KLF5, RRBP1, TM4SF1, IER3, BRIP1, EFNA5, SAMD9, PRKCA, DDX60L, DNAH11, RAD51B, RASAL2, FUT8, MEF2A,
SLC7A11, PRELID2, IMMP2L, SEMA4B, PLAUR, RSAD2, DCBLD2, RPLP1, AK1, RPS21, PDLIM5, ITGA2, CTNND1, IFI16, RNF213, FUS, PDE4D, KANSL1, SLC6A14, XRN1, CATSPERB, TBC1D22A, SLC4A4, SMYD3, WSB1,
TC2N, ZBTB20, NUCKS1, COXFA4L3, PATJ, PARD3, ADGRF1, AHNAK, ZSWIM6, ZMYND8, SLC25A37, ACSL4, AP3B1, SHOC2, ZNF217, XAF1, PLOD2, CCNI, BRWD3, INTS6, ERRFI1, MBD5, NEK7, STS, SAMD9L
